Gene set: KCNH2
Species: Homo sapiens
Database: Harmonizome dataset LINCS L1000 CMAP CRISPR Knockout Consensus Signatures
Description: potassium channel, voltage gated eag related subfamily H, member 2. This gene encodes a voltage-activated potassium channel belonging to the eag family. It shares sequence similarity with the Drosophila ether-a-go-go (eag) gene. Mutations in this gene can cause long QT syndrome type 2 (LQT2). Transcript variants encoding distinct isoforms have been identified. [provided by RefSeq, Jul 2008] (NCBI Entrez Gene Database, 3757)
Link: https://ncbi.nlm.nih.gov/gene/3757
Set type: gene perturbation
Association: gene-gene associations by differential expression of gene A following perturbation of gene B
Measurement: gene expression by L1000 assay

Increased expression (250):
COPS7A FABP7 PRDX2 FGFR3 ZBTB18 TMEM158 AKAP7 JCHAIN CXCL14 MBOAT7 SLC6A8 SPARC SPRED2 SORD GGH CEBPA TNC CD2 SPON2 GSTT1 ENO2 ANKS1B SELENOP SLC47A1 EIF2AK2
THYN1 GRIA2 RNASE6 RUBCNL SLC4A1 PLAT TBX3 APLP2 MMP12 PRF1 HADHA ECI2 EPB42 OLFM4 SCGB1A1 CETN2 CHN1 NES CPVL ACE2 PTCH1 DLGAP5 MOXD1 TIMM17B ZDHHC4
ACP3 OLFM1 GATM PCCA SELENBP1 LSM5 NUCKS1 PAN2 SUCLG2 TFPI SERPINI1 CD302 DES ADCY3 NIBAN1 NRN1 CHKB LPXN GYPC TP63 ABCC4 P3H2 LTBP1 CDH3 APOBEC3B
DHRS11 CPA3 ALAS2 BEX3 BIRC5 BNIP3 HMBS PSIP1 XPO7 BNIP3L ACP5 AQP1 GZMA AHSP HMGN4 GZMK EPHB2 ITGA6 PDE4D MET HSD11B1 TMEM38B KRT1 LBR ADAT1
HBB SLC25A37 PHB2 GNG10 APOC2 PRKDC SELL NEK2 IGFBP4 NPL GNG12 SLC22A4 CD8A TYRP1 SUB1 TFF3 CCNF RLN1 NUSAP1 ATP6V0E2 NDUFA9 A2M DEFA5 IRF8 SLC37A4
CRYL1 PLK1 LSM2 CBX3 KRT13 TXNDC9 MAP2K6 DCTN4 AGA B3GNT1 HLA-DPA1 CD3E PAGE4 HSDL2 ALDH5A1 GLB1L2 TMX1 BCHE SRP9 FOXF1 TGFBI HLA-DRA SLC30A9 LANCL1 PPP2R1B
CD81 PDZK1 TAL1 HAT1 KCNJ15 TOP2A BCL11B STK17A NUP37 ALDOC CTSK IMPA2 TMEM14B RRM1 SFTPA2 FUCA1 COL18A1 NBL1 FCMR SERPINB6 IGF1 PRC1 EDN3 CTSB TRMT5
ACKR1 GMPR AZF1 TMEM106B TNS1 CEL RETREG1 TMEM255A CH25H COXFA4 C1R ARG2 GRB14 KCNJ16 PTPRZ1 NIPSNAP2 CDK1 CST3 TMX4 DMTN LCK LAMP2 WFDC2 CADPS2 DIXDC1
GPM6A NEMP1 ANXA6 PPA2 DIRAS3 GSTO1 PURA NCAPD3 BMP7 DEFA6 LGALS1 FAM149A CSGALNACT1 MYCL FIS1 KDM5D ENPP2 WFDC1 SPARCL1 CD99 GPC3 MICU2 RNF41 IKBKE SFTPD
NELL2 FOXM1 ACTG2 SLC5A6 ARL3 TGM2 DNASE1L3 BCLAF1 HEY1 SCD5 COPZ1 YWHAE MAGT1 AGPAT1 TPI1 ACSL5 TRAF5 COPS4 UBE2N SOSTDC1 GRAMD1C MAOA QPCT CD74 SKIC8

Decreased expression (249):
HSPA1A, SLPI, WDR7, NEAT1, PEG10, HSPA6, SSBP2, KLF2, H1-2, TIMM22, SFRP4, CHST15, SERPINB2, CDKN1A, KRT7, CP, GADD45A, IER5, TM4SF1, ZNF91, KLF6, SGCE, FTH1, PLAAT3, SNAI2,
CCN2, KLK5, AKR1C2, MFAP5, MBD2, COG7, HSPB1, RABGGTB, MMP1, S100A9, ASS1, CRABP2, FOXD1, NID2, TYMP, JMJD6, SCGB2A2, PIEZO2, RFTN1, SCGB2A1, GATA6, ENC1, CLDN10, SHB, CTSD,
WT1, THBS1, PEG3, CYP1B1, SMAD7, TXNL1, H2BC5, TENT5A, RRS1, RGS4, S100A8, PLK2, PTK2B, CRISP3, HMOX1, SLC2A6, CDH11, THBS2, SOX9, MYOF, MT1E, ANKRD12, H2BC12, VNN1, TCTA,
NUDT9, EFHD1, WSB1, PPP1R15A, AKR1C3, XIC, ZNF706, FN1, CTNND1, FHL2, CRYAB, IGLL1, MCM2, DNAJA3, PLEKHM1, LTBP2, CHIC2, NARS1, PPIF, FGG, AKAP9, ZFAND5, GAB2, DHRS2, PXDN,
AEBP1, SLC31A2, MAGEA3, MBNL2, AGAP1, GUSBP3, PPFIA1, ABAT, LCN2, ALAS1, MRPL18, CRIP1, ZCCHC2, DAPK1, TDO2, TWIST1, DCN, ATP8B1, CPT1A, NOTCH1, DEPTOR, AKR1C1, WASL, HSPH1, AMOTL2,
RRAGD, CA12, MTUS1, DNAJA1, KLHL24, KRT14, ARPP19, PLK3, SLC35D1, MVP, PITX3, CD55, LARP1, GAS6, RND3, GABRP, STAT3, SQSTM1, SS18, NPIPB3, OSBPL1A, TIPARP, GPX4, GPRC5A, SULT1A1,
INPP4B, BLTP2, PTGER4, NBPF10, CA2, NAMPT, CXCL2, HTRA1, DNAJC2, TES, KLF9, RPS27L, PRSS23, TFF2, MYRF, ICAM2, KLF4, SPATA20, SLC38A1, SPIN1, NOP16, TAF9, SRSF10, TNNT1, DNAJB1,
SLC12A2, CITED2, STK38, HSPA9, PPIB, GRK5, PLIN2, STIP1, TXNL4A, SYNE3, TSPO, PELI1, BEX1, MICAL1, EIF5, VPS4B, TPP2, S100P, AHSA1, OXA1L, RUNX1, TSC22D2, COMP, MID1IP1, CHST1,
MYC, SLC12A8, AKAP12, SGK1, ARHGAP29, DDX3X, MCL1, PLOD2, PLCXD1, ANKRD11, AZGP1, EPCAM, RAB5IF, TRIP6, BAX, SCG5, CEBPG, CHORDC1, NFKBIA, EXT1, ARMCX3, NDUFV2, SERPINH1, EIF6, PMAIP1,
ROCK1, NXF1, REC8, ZNF423, VPS37B, LSM8, STC2, NBEA, JUNB, ATP2A3, TTLL7, ANXA1, PRKAR2B, RPL10, AKR1B1, LPAR2, PPP1R14B, GAREM1, GPR88, PHLDA2, CX3CR1, PDGFRA, TPD52L1, SOX4
